# Perturb_3562_KD_NOTCH3_SRP174604

Organism: Homo sapiens
Source: Harmonizome dataset PerturbAtlas Signatures of Differentially Expressed Genes for Gene Perturbations
Set type: gene perturbation
Association: gene-gene perturbation associations by differential expression of gene A following perturbation of gene B
Measurement: gene expression by RNA-seq

KD perturbation targeting NOTCH3 in cholangiocarcinoma cell CCLP1 cell line (Study accession: SRP174604) (PerturbAtlas)

Increased expression (100):
TMEM120B, YIF1B, SZT2, ATP8B4, UQCC2, GGACT, DNAJC17, HDDC2, BEST1, CLDN5, KRT8, DEAF1, FKRP, SPSB3, CLVS1, CARM1, OBSCN, IKBKG, SPRYD4, HOXA10, MCF2L2, ZFAND1, NME7, EPB41L5, AFAP1,
CERT1, SH3D19, PRR29, PHLPP2, EME2, PCNX4, DAZAP2, DOK7, ZFYVE16, RECQL4, HEXB, TMEM200B, PSMG4, LRRC24, NFATC3, HEATR1, TTC7A, MAFK, SCO2, PAQR3, LMTK1, CXCR6, PINK1, SUN2, ATP6V1C2,
UQCC6, ITGB1BP1, BOP1, GARIN5A, ANAPC10, POLR2L, WRAP53, KCTD5, LYPD1, PARP9, MESD, METRN, NDRG4, FARP1, RHOB, HSP90AA1, PDIA3, BRD7, SMARCA4, JMJD8, ZNF575, CCDC78, PRRT3, SPTB, SOX9,
CSNK1D, CNOT1, DKK3, MARVELD3, LTBR, C11ORF48, TCP1, RRBP1, ITGB3BP, BMP8A, FLNA, OTUD4, ZNHIT2, MMP24OS, PLEC, TUBGCP2, FIP1L1, FAT1, MED11, SRMS, PLK1, STUB1, USP34, FTH1, SLC5A10

Decreased expression (100):
- TSR2 (TSR2 ribosome maturation factor)
- SMIM19 (small integral membrane protein 19)
- HOXB3 (homeobox B3)
- APC2 (APC regulator of Wnt signaling pathway 2)
- PRICKLE3 (prickle planar cell polarity protein 3)
- NQO2 (N-ribosyldihydronicotinamide:quinone dehydrogenase 2)
- ECHDC2 (enoyl-CoA hydratase domain containing 2)
- BASP1 (brain abundant membrane attached signal protein 1)
- FAS (Fas cell surface death receptor)
- SSC4D (scavenger receptor cysteine rich family member with 4 domains)
- EDN1 (endothelin 1)
- SLFNL1 (schlafen like 1)
- RETREG3 (reticulophagy regulator family member 3)
- PLD4 (phospholipase D family member 4)
- MNMIP1 (manchette microtubule inner protein 1)
- SH3PXD2A (SH3 and PX domains 2A)
- VIM (vimentin)
- PRKG1 (protein kinase cGMP-dependent 1)
- MYH13 (myosin heavy chain 13)
- RINT1 (RAD50 interactor 1)
- SIAE (sialic acid acetylesterase)
- MYH8 (myosin heavy chain 8)
- PQBP1 (polyglutamine binding protein 1)
- CARD9 (caspase recruitment domain family member 9)
- KCNJ2 (potassium inwardly rectifying channel subfamily J member 2)
- FGD1 (FYVE, RhoGEF and PH domain containing 1)
- KRR1 (KRR1 small subunit processome component)
- NUDT6 (nudix hydrolase 6)
- SPDYE3 (speedy/RINGO cell cycle regulator family member E3)
- FLNC (filamin C)
- LMLN (leishmanolysin like peptidase)
- POLR1G (RNA polymerase I subunit G)
- RAPSN (receptor associated protein of the synapse)
- ERBB2 (erb-b2 receptor tyrosine kinase 2)
- PCBP2 (poly(rC) binding protein 2)
- MAP7D1 (MAP7 domain containing 1)
- GBX2 (gastrulation brain homeobox 2)
- CTXN2 (cortexin 2)
- ERCC1 (ERCC excision repair 1, endonuclease non-catalytic subunit)
- SLC24A5 (solute carrier family 24 member 5)
- MRPL34 (mitochondrial ribosomal protein L34)
- PLEKHJ1 (pleckstrin homology domain containing J1)
- LOC122455342 (testis-specific serine/proline-rich protein)
- HMOX1 (heme oxygenase 1)
- TRIM37 (tripartite motif containing 37)
- GLIPR1 (GLI pathogenesis related 1)
- ACKR2 (atypical chemokine receptor 2)
- MALSU1 (mitochondrial assembly of ribosomal large subunit 1)
- AP1G2 (adaptor related protein complex 1 subunit gamma 2)
- FAHD1 (FAH domain containing oxaloacetate decarboxylase 1)
- AKAP12 (A-kinase anchoring protein 12)
- PPP2R1B (protein phosphatase 2 scaffold subunit Abeta)
- NCAPD3 (non-SMC condensin II complex subunit D3)
- ENTPD1 (ectonucleoside triphosphate diphosphohydrolase 1)
- EFCAB5 (EF-hand calcium binding domain 5)
- TMEM50B (transmembrane protein 50B)
- NKX6-2 (NK6 homeobox 2)
- PCGF1 (polycomb group ring finger 1)
- ZNF497 (zinc finger protein 497)
- BTD (biotinidase)
- PLTP (phospholipid transfer protein)
- TTN (titin)
- HYI (hydroxypyruvate isomerase (putative))
- ISYNA1 (inositol-3-phosphate synthase 1)
- CCDC85A (coiled-coil domain containing 85A)
- RPL36 (ribosomal protein L36)
- PGF (placental growth factor)
- DRAP1 (DR1 associated protein 1)
- CAMK1 (calcium/calmodulin dependent protein kinase I)
- ARSG (arylsulfatase G)
- CNOT7 (CCR4-NOT transcription complex subunit 7)
- BRD9 (bromodomain containing 9)
- DPP3 (dipeptidyl peptidase 3)
- MFSD6 (major facilitator superfamily domain containing 6)
- CFAP126 (cilia and flagella associated protein 126)
- OGFRL1 (opioid growth factor receptor like 1)
- DNAAF19 (dynein axonemal assembly factor 19)
- SGCE (sarcoglycan epsilon)
- TRIO (trio Rho guanine nucleotide exchange factor)
- PYROXD1 (pyridine nucleotide-disulphide oxidoreductase domain 1)
- ZNF529 (zinc finger protein 529)
- TMPRSS9 (transmembrane serine protease 9)
- PDAP1 (PDGFA associated protein 1)
- FGFR1 (fibroblast growth factor receptor 1)
- RANGRF (RAN guanine nucleotide release factor)
- TEKTIP1 (tektin bundle interacting protein 1)
- GLRX2 (glutaredoxin 2)
- ABHD14A (abhydrolase domain containing 14A)
- AP4M1 (adaptor related protein complex 4 subunit mu 1)
- LONP1 (lon peptidase 1, mitochondrial)
- STRADB (STE20 related adaptor beta)
- C22orf23 (chromosome 22 open reading frame 23)
- PCDHA10 (protocadherin alpha 10)
- MFSD12 (major facilitator superfamily domain containing 12)
- CLBA1 (clathrin binding box of aftiphilin containing 1)
- NEK8 (NIMA related kinase 8)
- PLIN4 (perilipin 4)
- CLDN10 (claudin 10)
- CNTD1 (cyclin N-terminal domain containing 1)
- CDH23 (cadherin related 23)
